Set: CPC009 PC3 24H-BRD-K15716662-10.0
Species: Homo sapiens
Database: Enrichr library LINCS L1000 Chem Pert
Set type: genes differentially expressed after treatment with a drug or compound
Resource: https://clue.io/

Up-regulated or higher (62):
ITGAE, GYS1, PPIL2, GRM4, ID4, ADH5, NUP85, IL22RA1, B9D2, BMP10, CAPN7, IFNW1, ZNF148, AP1M2, ADCY9, TFCP2, CDKN2D, SLC14A2, APOE, CYP51A1, CEP76, CAPN6, CRTC3, NFATC3, ATXN1,
CLDN15, ATXN10, CCL17, TANC2, NR3C1, PPFIBP2, HTR5A, SNCA, RADX, ARHGAP32, DMWD, ASIC2, EPOR, CRY2, ZNF132, DCAF11, CMAS, IL16, DTX2, CEBPD, CYP2W1, ABCF2, PSMG1, TAF6, CEP72,
NPAS2, CAPN10, CTRB2, CA14, C2CD5, CHMP1B, AKR1C2, AKT1, ARIH1, NRP2, IARS2, APBA1

Down-regulated or lower (30):
ALDH9A1 ANKRD36BP2 ATP8B4 BABAM2 BSPRY CCL18 CENPC CHIC2 DHRS2 DNAJC24 EML3 FGF2 FGFR2 GABBR1 LPGAT1 NPEPL1 NREP OXCT1 P4HA2 PHGDH RAI14 SLC35F2 STMN1 TERF2IP ZNF783
ZNF787 ZNF79 ZNHIT2 ZNHIT3 ZNHIT6
